MCF7 DASATINIB 10NM 24H
Homo sapiens, Enrichr library Sciplex Drug Perturbation Signatures 2025

Set type: genes differentially expressed after treatment with a drug or compound
Resource: https://jaspar.elixir.no/

Up-regulated or higher (500):
ABAT, ABCA12, ABCC1, ABHD17C, ACACA, ACACB, ACBD3, ACYP2, ADAM17, ADAMTS19, ADAMTS9, ADAR, ADCY1, AFDN, AFF4, AGPAT3, AHI1, AKAP11, ALCAM, AMFR, ANK3, ANKRD27, ANKRD50, ANXA2, ARFGEF1,
ARFGEF3, ARHGAP24, ARL6IP1, ARSD, ATAD2B, ATF7IP, ATOSA, ATP11A, ATP1B1, ATP2B4, ATP5MC2, ATP6V1G1, ATP8B1, ATP8B2, ATP9A, ATRNL1, ATXN1, AVL9, BAG1, BAG3, BASP1, BAZ1B, BAZ2B, BCAS1, BCAS3,
BCAS4, BCL2, BMERB1, BPNT2, BTBD2, BTBD9, CACNA1D, CACNB2, CAND1, CAPN8, CAPZB, CBFB, CBX1, CCDC57, CCDC6, CCN5, CCNG2, CCNL1, CDC42BPA, CDK6, CDYL, CELSR2, CEMIP2, CERT1, CHKA,
CHMP5, CHPF, CHST15, CIRSR, CLDN4, CLU, CMYA5, CNBP, CNKSR3, COBL, COL5A1, COPS9, COX4I1, COX6C, CPE, CPEB2, CRADD, CREBZF, CTNND2, CTSA, CUX1, CYBA, CYP1B1, DAND5, DCAF5,
DCDC2, DCLK1, DDX60, DENND5B, DEPTOR, DHTKD1, DIP2C, DLG5, DNAAF3, DNAJB6, DNAJC10, DNPEP, DSCAM, DSPP, DST, DTNA, DUSP16, EEIG2, EHMT1, EIF2AK2, EIF2AK3, EIF4G3, ELAPOR1, ELF3, ELP2,
EMCN, EPB41L5, EPS15, ERBB3, ERBB4, ERC2, ERGIC1, ESR1, ESYT2, EVL, EXD3, EXOC4, EXT1, FAM120A, FAM120AOS, FAM222B, FBXL20, FBXO42, FBXW11, FHIP1A, FHIT, FKBP15, FLNB, FLVCR2, FNBP1,
FNBP4, FOXO3, FOXP1, FREM2, FRS2, FRYL, FTL, FUT8, FZR1, GAB2, GATA3, GATAD1, GDF15, GIGYF2, GLCCI1, GNS, GOLGB1, GOLM2, GOLPH3, GPR137C, GPRC5A, GRB2, GRN, GSK3B, GTPBP4,
GULP1, H2AC6, H2BC8, H3-3B, H4C8, HADHA, HELZ, HELZ2, HERC1, HILPDA, HIVEP3, HMGCL, HRNR, HS3ST3A1, HS6ST1, HS6ST3, HSCB, HSH2D, HUWE1, ICA1, IER3, IFI27, IFI6, IGF1R, IP6K1,
IQCE, IQCN, IRS2, ITGA2, ITGB5, ITM2B, JADE2, JAK1, JAK2, JUND, KAT6B, KAZN, KCNK1, KIAA0319L, KIF13B, KLHL24, KRT81, KSR2, LARGE1, LARP4B, LATS2, LDLR, LGALS12, LGALS3BP, LNX2,
LONRF2, LRBA, LRMDA, LRPAP1, LYPD6, LYPD6B, MACF1, MALRD1, MAN1B1, MAP3K8, MAP4K3, MARCHF7, MAVS, MB21D2, MBNL1, MBOAT2, MBTD1, MCL1, MDGA2, MED13, MED13L, MGAT4A, MLPH, MLXIP, MMP12,
MON2, MRTFB, MSL2, MTCH2, MTHFR, MTMR3, MYO16, MYO1D, MYO9A, MYOF, NAALADL2, NAV1, NCAM2, NECTIN2, NIPAL2, NOS1AP, NPEPPS, NPLOC4, NR3C1, NSD3, NSMCE2, NT5C2, NUCB2, NUFIP2, NXNL2,
OAS3, OSBPL10, OSBPL2, OSBPL9, P2RX4, P4HTM, PARD6B, PARP14, PARP9, PATJ, PBX1, PCBP2, PDCD4, PDE8A, PERP, PEX14, PGR, PHACTR2, PICALM, PIEZO1, PIK3C2A, PIK3R1, PIP5K1A, PISD, PITPNC1,
PKIB, PLCB1, PLCL1, PLEKHA5, PLEKHA6, PLEKHA7, PLEKHB2, POLG2, POLR2A, PPM1H, PPP1R21, PPP2R2A, PRDX2, PREX1, PRICKLE2, PRKCE, PRKCH, PRLR, PRSS23, PSMD6, PTPRG, PTPRK, PTPRN2, PUDP, RAB10,
RAB11FIP1, RAB27B, RABEP1, RABGAP1, RABGAP1L, RACK1, RAD23B, RALGPS2, RAPGEF2, RAPH1, RASSF8, RBL2, RBM33, RBM47, RBM6, RCC1L, RCL1, RDX, REEP5, RETREG1, RFX3, RGS3, RGS6, RHPN2, RIGI,
RNF103-CHMP3, RNF149, RNF19A, RNF213, RNF43, RPL11, RPL15, RPL18, RPL23, RPL27, RPL29, RPL34, RPL36, RPL38, RPS11, RPS27, RPS6KA2, RREB1, RXRA, SASH1, SCAF11, SEC16A, SEZ6L2, SFTPA2, SFXN1,
SGCG, SGMS1, SGPP1, SGSM2, SH3BP5, SHANK2, SHLD2, SHTN1, SIAH2, SIPA1L1, SIPA1L2, SLC24A3, SLC25A1, SLC26A2, SLC27A3, SLC38A1, SLC38A2, SLC39A6, SLC43A2, SLC7A2, SLC7A5, SLC9A1, SLTM, SMIM14, SMURF1,
SND1, SNTB2, SNX14, SNX29, SOS1, SP100, SPATA2L, SPATS2L, SPDEF, SPOPL, SQLE, SQSTM1, SRGAP1, STARD13, STAT1, STC1, STC2, SUPT3H, SUPT6H, SVIL, SYDE2, SYNRG, SYT7, SYTL2, TAB3,
TACSTD2, TAF1, TAOK3, TAPBP, TBC1D9, TBL1X, TBL1XR1, TBX2, TEAD1, TENM3, TERF2IP, TFF1, TFF3, THRAP3, THRB, THSD4, THUMPD1, TIAM2, TLE1, TLK1, TLK2, TM7SF2, TMBIM6, TMEM120B, TMEM141,
TMEM150C, TMEM192, TMEM9, TNRC6B, TOB1, TOM1L2, TPI1, TRIO, TSEN2, TTC28, TTC3, TTC39A, TUT7, TXNIP, UBAP2L, UBE2E2, UBE2H, UBE2O, UBR3, UBR4, UBR5, UGCG, ULK1, ULK2, UNC13B,
USP43, UTRN, VAV3, VPS13A, VPS13C, WASHC5, WDFY3, WIPF1, WIPI2, WWP1, XBP1, XIAP, XRN1, YAF2, ZC3HAV1, ZER1, ZKSCAN1, ZMYND8, ZNF217, ZNF292, ZNF609, ZNF652, ZNF708, ZNF721, ZSWIM6

Down-regulated or lower (499):
ABHD2, ABR, ACTN1, ACTN4, ACTR3, ADARB1, ADAT1, ADIPOR2, AGAP1, AHNAK, AK1, AKR7A2, ANKIB1, ANKMY1, ANKRD11, ANKRD28, ANKS1A, ANLN, ANXA7, AP2M1, AP2S1, APBB2, APRT, AQR, ARHGAP11B,
ARHGEF10L, ARL3, ASCC3, ASF1B, ATAD2, ATG10, ATRX, ATXN2, AZIN1, BDP1, BMP7, BMPR2, BMS1, BRAF, BRCA1, BRD4, BRI3BP, BRIP1, BSG, BTAF1, BTBD1, BTF3L4, BTN3A3, BZW2, CADM1,
CADPS2, CALM1, CALR, CAMKMT, CAP1, CARMIL1, CASK, CCAR1, CCND1, CCSER1, CCT3, CD151, CDK5RAP2, CEP128, CHD8, CHD9, CLTC, CMSS1, CNOT1, COG8, COL18A1, COL4A5, COX8A, CPA6, CPSF1,
CPSF2, CPSF6, CSDE1, CSE1L, CUL1, CXXC5, CYRIB, DDB2, DDX56, DDX6, DENND1B, DEPDC1B, DGKH, DLC1, DLGAP5, DMTF1, DNAJC2, DNM2, DNMBP, DNMT1, DNMT3A, DOCK4, DOCK5, DOCK6, DSG2,
DSTN, DTNB, ECE1, ECT2, EEF2, EGR3, EIF3I, ELOVL6, EMP2, ENAH, ENO1, ENTR1, EP300, EP400, EPHA4, EPRS1, EPS15L1, ERCC6L2, ERO1A, ETF1, EXOC5, EYA2, FAF1, FAM133B, FAM174B,
FAM193A, FANCA, FANCC, FANCI, FANCM, FOS, FOXO1, FTSJ3, GALNT2, GAPDH, GART, GATAD2B, GFRA1, GLI3, GMDS, GNA11, GNAI3, GNAQ, GNGT1, GNPDA1, GOLGA4, GPC6, GRAMD1A, GREB1, GRHL2,
GSE1, GTF3C2, HACD2, HAX1, HDGFL3, HEATR5B, HEATR6, HECW2, HIF1A, HIP1, HM13, HMGB1, HMGN1, HMMR, HNRNPD, HNRNPF, HNRNPUL1, HPCAL1, HSP90AA1, HSPA8, HSPB1, HSPH1, IDE, IDH2, IGSF1,
IMMP2L, INF2, INPP4B, INTS8, IQGAP1, IRF2BPL, JARID2, KATNBL1, KDM1A, KDM6A, KIAA1958, KIF1B, KIF20B, KIF3B, KRT18, KRT19, KRT8, KYNU, LAGE3, LCORL, LIN54, LLGL2, LMNB1, LRCH1, LRIG1,
LRP1B, LSG1, LY6E, MACROD1, MAML3, MAP3K1, MAP3K14, MAP3K20, MAPKAPK2, MCM3AP, MCM4, MCM8, METTL16, MGP, MIB1, MICU1, MIDEAS, MIS18BP1, MKI67, MLLT3, MORF4L2, MPP2, MREG, MRPL13, MRPS34,
MRTFA, MTDH, MTHFD1, MUC16, MYH10, MYO1E, NACA, NALF1, NCOA2, NCOA3, NCOA6, NDUFV3, NEO1, NFE2L2, NHP2, NIPBL, NME1, NOL4L, NONO, NPNT, NR2F2, NRCAM, NSD2, NUCKS1, NUDC,
NUDT5, NUP107, NUP160, NUP58, OSBPL1A, P4HA1, PACS1, PANK3, PAPOLA, PARD3, PBX3, PCNX2, PDXK, PEAK1, PFDN4, PFKFB3, PFKP, PFN1, PHF12, PHIP, PIAS1, PITPNA, PITPNB, PITRM1, PKM,
PKP4, PLXDC2, PMEPA1, POGZ, POTEF, PPIG, PPM1D, PPM1E, PPM1G, PPP1CB, PPP1R13B, PPP3CA, PRDX5, PRIM2, PRKAA1, PRKAR2A, PRKCA, PRKDC, PRKRIP1, PRMT1, PROC, PROSER2, PRPF3, PRR11, PRR14L,
PRRC2C, PSMD1, PTBP3, PTPRF, PTRH2, PTTG1IP, PUM3, PXMP2, QPCTL, RAB11FIP3, RAB25, RAB28, RAD21, RAD23A, RAD51B, RAD51C, RALY, RBL1, RBM25, RC3H1, RCOR1, REEP3, RFWD3, RGS17, RHEB,
RHOA, RHOBTB3, RIOK3, RNASE3, RNF168, RNF216, RNF24, RPL10A, RPL18A, RPL28, RPL30, RPL31, RPL32, RPL39, RPL4, RPL6, RPL7A, RPL8, RPLP0, RPLP1, RPS14, RPS16, RPS19, RPS2, RPS20,
RPS21, RPS24, RPS27A, RPS29, RPS3, RPS6, RPS7, RPSA, RSBN1L, RSF1, RSRC2, RSU1, RTF2, RTN4, RUFY1, S100A10, S100A11, SAPCD2, SBNO1, SCARB1, SCD, SCFD2, SEC24D, SECISBP2, SEMA3C,
SENP6, SEPTIN9, SERPINA3, SETD5, SHOC2, SIDT1, SIPA1L3, SKA2, SLC1A5, SLC20A2, SLC25A25, SLC25A43, SLC35E1, SLC4A7, SLC52A2, SLC6A14, SMAD3, SMARCA4, SMC4, SMCHD1, SMIM44, SMYD3, SNRPB, SNRPD2, SNU13,
SNW1, SNX5, SOX4, SP3, SPAG9, SPATS2, SPOP, SRPK2, SRRM1, SSBP3, SSH2, STIP1, STK24, STK38, STRN3, SULF2, SUMF1, SUPT16H, SYCP2, SYNE2, SYT12, TAF15, TAF3, TANGO6, TANK,
TBC1D8, TCERG1, TCF12, TCF20, TERF2, TET2, THBS1, THOC7, TJP2, TM9SF3, TMEM164, TMEM64, TMOD3, TMPO, TNPO1, TNRC6A, TOP6BL, TOPBP1, TPM4, TPR, TRA2A, TRA2B, TRAP1, TRIM28, TRIM37,
TRPM7, TRPS1, TSC22D1, TUBD1, TXN2, UBE2L3, UBE2Z, UBE4A, UBL4A, UBTF, UGDH, UNC45A, UNK, USP32, VAPA, VASP, VDAC1, VGLL4, VMP1, VPS72, VTA1, VTI1A, WBP11, WDHD1, WIPF2,
WNK1, WWC1, WWOX, XPO4, XRCC3, YIPF4, YWHAE, YWHAG, YWHAZ, ZBTB1, ZBTB35, ZC3H18, ZCCHC17, ZDHHC12, ZDHHC20, ZDHHC7, ZFP36L1, ZFR, ZNF101, ZNF207, ZNF254, ZNF37A, ZNF638, ZRANB3
